Organism: Homo sapiens
Source: Enrichr library LINCS L1000 Chem Pert
Set type: genes differentially expressed after treatment with a drug or compound
Resource: https://clue.io/

Up-regulated or higher (109):
- ACBD3 (acyl-CoA binding domain containing 3)
- ACSL3 (acyl-CoA synthetase long chain family member 3)
- AHNAK2 (AHNAK nucleoprotein 2)
- ALCAM (activated leukocyte cell adhesion molecule)
- ANKMY2 (ankyrin repeat and MYND domain containing 2)
- APOD (apolipoprotein D)
- ASAH1 (N-acylsphingosine amidohydrolase 1)
- ASS1 (argininosuccinate synthase 1)
- BEX4 (brain expressed X-linked 4)
- BHLHE41 (basic helix-loop-helix family member e41)
- BTG2 (BTG anti-proliferation factor 2)
- BZW2 (basic leucine zipper and W2 domains 2)
- C14orf132 (chromosome 14 open reading frame 132)
- CAPG (capping actin protein, gelsolin like)
- CAPN3 (calpain 3)
- CASP10 (caspase 10)
- CCDC92 (coiled-coil domain containing 92)
- CCNG2 (cyclin G2)
- CD24 (CD24 molecule)
- CD55 (CD55 molecule (Cromer blood group))
- CDKN1B (cyclin dependent kinase inhibitor 1B)
- CEACAM6 (CEA cell adhesion molecule 6)
- CLCN3 (Cl-/H+ antiporter 3)
- CLIC3 (CLIC family member 3)
- CRABP2 (cellular retinoic acid binding protein 2)
- CRELD2 (CRELD disulfide isomerase 2)
- CRYBG1 (crystallin beta-gamma domain containing 1)
- CST1 (cystatin SN)
- CTSK (cathepsin K)
- CYBA (cytochrome b-245 alpha chain)
- CYP51A1 (cytochrome P450 family 51 subfamily A member 1)
- DBI (diazepam binding inhibitor, acyl-CoA binding protein)
- DHCR24 (24-dehydrocholesterol reductase)
- DHCR7 (7-dehydrocholesterol reductase)
- DNAJB2 (DnaJ heat shock protein family (Hsp40) member B2)
- EBP (EBP cholestenol delta-isomerase)
- ECM1 (extracellular matrix protein 1)
- EGR1 (early growth response 1)
- ELOVL5 (ELOVL fatty acid elongase 5)
- ELOVL6 (ELOVL fatty acid elongase 6)
- ERG28 (ergosterol biosynthesis 28 homolog)
- FABP4 (fatty acid binding protein 4)
- FABP7 (fatty acid binding protein 7)
- FADS1 (fatty acid desaturase 1)
- FASN (fatty acid synthase)
- FDFT1 (farnesyl-diphosphate farnesyltransferase 1)
- FDPS (farnesyl diphosphate synthase)
- FN1 (fibronectin 1)
- GLRX (glutaredoxin)
- GPRC5A (G protein-coupled receptor class C group 5 member A)
- GREM1 (gremlin 1, DAN family BMP antagonist)
- HMGCR (3-hydroxy-3-methylglutaryl-CoA reductase)
- HMGCS1 (3-hydroxy-3-methylglutaryl-CoA synthase 1)
- HMGN3 (high mobility group nucleosomal binding domain 3)
- HSD17B7 (hydroxysteroid 17-beta dehydrogenase 7)
- HSPA6 (heat shock protein family A (Hsp70) member 6)
- HTATIP2 (HIV-1 Tat interactive protein 2)
- IDH1 (isocitrate dehydrogenase (NADP(+)) 1)
- IDI1 (isopentenyl-diphosphate delta isomerase 1)
- IDS (iduronate 2-sulfatase)
- INSIG1 (insulin induced gene 1)
- KLK10 (kallikrein related peptidase 10)
- LCN2 (lipocalin 2)
- LDLR (low density lipoprotein receptor)
- LMO3 (LIM domain only 3)
- LPIN1 (lipin 1)
- LSS (lanosterol synthase)
- MAN1A1 (mannosidase alpha class 1A member 1)
- MLPH (melanophilin)
- MSLN (mesothelin)
- MSMO1 (methylsterol monooxygenase 1)
- MVP (major vault protein)
- NEAT1 (nuclear paraspeckle assembly transcript 1)
- NEB (nebulin)
- NEU1 (neuraminidase 1)
- NRIP1 (nuclear receptor interacting protein 1)
- NRIP3 (nuclear receptor interacting protein 3)
- NSDHL (NAD(P) dependent 3-beta-hydroxysteroid dehydrogenase NSDHL)
- NUPR1 (nuclear protein 1, transcriptional regulator)
- OSBPL3 (oxysterol binding protein like 3)
- PDGFRL (platelet derived growth factor receptor like)
- PDZK1IP1 (PDZK1 interacting protein 1)
- PGGHG (protein-glucosylgalactosylhydroxylysine glucosidase)
- PLAAT3 (phospholipase A and acyltransferase 3)
- PNPLA3 (patatin like domain 3, 1-acylglycerol-3-phosphate O-acyltransferase)
- QPRT (quinolinate phosphoribosyltransferase)
- RHOV (ras homolog family member V)
- RRAGD (Ras related GTP binding D)
- SC5D (sterol-C5-desaturase)
- SCD (stearoyl-CoA desaturase)
- SDC3 (syndecan 3)
- SLC16A6 (solute carrier family 16 member 6)
- SLC34A2 (solute carrier family 34 member 2)
- SLC38A6 (solute carrier family 38 member 6)
- SLC67A1 (solute carrier family 67 member 1)
- SLC6A15 (solute carrier family 6 member 15)
- SQLE (squalene epoxidase)
- SQSTM1 (sequestosome 1)
- TCEAL4 (transcription elongation factor A like 4)
- TFAP2A (transcription factor AP-2 alpha)
- TFPI (tissue factor pathway inhibitor)
- TPSAB1 (tryptase alpha/beta 1)
- TPSB2 (tryptase beta 2)
- TRIB2 (tribbles pseudokinase 2)
- TRIM2 (tripartite motif containing 2)
- TSPAN8 (tetraspanin 8)
- VAT1 (vesicle amine transport 1)
- VSIG4 (V-set and immunoglobulin domain containing 4)
- WIPI1 (WD repeat domain, phosphoinositide interacting 1)

Down-regulated or lower (52):
ABCB1, C6orf62, CA2, CCNF, CDC42, CDK1, CKS1B, CXCL6, CXCL8, DSP, DUSP2, EIF1AX, ENPP2, EPHA3, EREG, FAS, FGFR1, GINS1, GRWD1, H4C3, HMGCS2, KRT7, LIG1, LITAF, MATN2,
MMP9, MYCBP, NDRG1, NMT2, PCK1, PGAM1, PLOD2, POLE2, POSTN, RCAN1, RPS6KA1, SDC2, SLC26A2, SMAD1, SNRPB, SORL1, SRGN, STK17A, TFPI2, TFRC, TNFRSF11B, TNFSF10, TOP2A, TUSC3, TYMS,
UBE2C, VCAM1

Gene list: LJP008 A375 24H-GSK-461364-10
